Organism: Homo sapiens
Source: Enrichr library LINCS L1000 Chem Pert
Set type: genes differentially expressed after treatment with a drug or compound
Resource: https://clue.io/

Up-regulated or higher (107):
- ABR (ABR activator of RhoGEF and GTPase)
- ACP1 (acid phosphatase 1)
- ACP2 (acid phosphatase 2, lysosomal)
- ACTL8 (actin like 8)
- ACTN2 (actinin alpha 2)
- ADH5 (alcohol dehydrogenase 5 (class III), chi polypeptide)
- AGFG2 (ArfGAP with FG repeats 2)
- AIRIM (AFG2 interacting ribosome maturation factor)
- AKAP8L (A-kinase anchoring protein 8 like)
- AKR1C2 (aldo-keto reductase family 1 member C2)
- ANP32A (acidic nuclear phosphoprotein 32 family member A)
- APOE (apolipoprotein E)
- APOOL (apolipoprotein O like)
- AQP5 (aquaporin 5)
- ASRGL1 (asparaginase and isoaspartyl peptidase 1)
- ASS1 (argininosuccinate synthase 1)
- ATP11A (ATPase phospholipid transporting 11A)
- ATP11B (ATPase phospholipid transporting 11B (putative))
- C2CD5 (C2 calcium dependent domain containing 5)
- C5 (complement C5)
- CA14 (carbonic anhydrase 14)
- CALU (calumenin)
- CAPN10 (calpain 10)
- CASP10 (caspase 10)
- CBLL1 (Cbl proto-oncogene like 1)
- CCDC144A (coiled-coil domain containing 144A)
- CCL25 (C-C motif chemokine ligand 25)
- CCND2 (cyclin D2)
- CDC14A (cell division cycle 14A)
- CDH3 (cadherin 3)
- CDHR1 (cadherin related family member 1)
- CERS6 (ceramide synthase 6)
- CFH (complement factor H)
- CFHR4 (complement factor H related 4)
- CHST5 (carbohydrate sulfotransferase 5)
- CLEC4A (C-type lectin domain family 4 member A)
- CNTN1 (contactin 1)
- COL8A2 (collagen type VIII alpha 2 chain)
- COPS7A (COP9 signalosome subunit 7A)
- COPS8 (COP9 signalosome subunit 8)
- CPED1 (cadherin like and PC-esterase domain containing 1)
- CRISP1 (cysteine rich secretory protein 1)
- CRTAP (cartilage associated protein)
- CXCL10 (C-X-C motif chemokine ligand 10)
- CZIB (CXXC motif containing zinc binding protein)
- DCAF10 (DDB1 and CUL4 associated factor 10)
- DENR (density regulated re-initiation and release factor)
- DHX9 (DExH-box helicase 9)
- DMWD (DM1 locus, WD repeat containing)
- DNAJC6 (DnaJ heat shock protein family (Hsp40) member C6)
- DNMT3L (DNA methyltransferase 3 like)
- DRD2 (dopamine receptor D2)
- DYNC2LI1 (dynein cytoplasmic 2 light intermediate chain 1)
- EDEM1 (ER degradation enhancing alpha-mannosidase like protein 1)
- EIF3A (eukaryotic translation initiation factor 3 subunit A)
- ENSA (endosulfine alpha)
- ENTREP3 (endosomal transmembrane epsin interactor 3)
- EPN2 (epsin 2)
- EPOR (erythropoietin receptor)
- ERLIN1 (ER lipid raft associated 1)
- ETV2 (ETS variant transcription factor 2)
- EZH1 (enhancer of zeste 1 polycomb repressive complex 2 subunit)
- FBXL12 (F-box and leucine rich repeat protein 12)
- FGF21 (fibroblast growth factor 21)
- GADD45A (growth arrest and DNA damage inducible alpha)
- GARRE1 (granule associated Rac and RHOG effector 1)
- GPER1 (G protein-coupled estrogen receptor 1)
- GREM2 (gremlin 2, DAN family BMP antagonist)
- GRID2 (glutamate ionotropic receptor delta type subunit 2)
- GRIK1 (glutamate ionotropic receptor kainate type subunit 1)
- GRTP1 (growth hormone regulated TBC protein 1)
- GTSE1 (G2 and S-phase expressed 1)
- HDGFL3 (HDGF like 3)
- HIGD1B (HIG1 hypoxia inducible domain family member 1B)
- HK1 (hexokinase 1)
- HNRNPA3 (heterogeneous nuclear ribonucleoprotein A3)
- ITGB5 (integrin subunit beta 5)
- JUN (Jun proto-oncogene, AP-1 transcription factor subunit)
- KIAA0753 (KIAA0753)
- KIF5C (kinesin family member 5C)
- LILRB3 (leukocyte immunoglobulin like receptor B3)
- MAIP1 (matrix AAA peptidase interacting protein 1)
- MNAT1 (MNAT1 component of CDK activating kinase)
- PKP3 (plakophilin 3)
- PLEKHH3 (pleckstrin homology, MyTH4 and FERM domain containing H3)
- PLS1 (plastin 1)
- PPFIBP2 (PPFIB scaffold protein 2)
- PRKAG2 (protein kinase AMP-activated non-catalytic subunit gamma 2)
- PTGDR (prostaglandin D2 receptor)
- RETREG2 (reticulophagy regulator family member 2)
- RFX1 (regulatory factor X1)
- RPA2 (replication protein A2)
- RPL31 (ribosomal protein L31)
- RTCB (RNA 2',3'-cyclic phosphate and 5'-OH ligase)
- SLC30A10 (solute carrier family 30 member 10)
- SNCA (synuclein alpha)
- SOX11 (SRY-box transcription factor 11)
- SQLE (squalene epoxidase)
- SRGN (serglycin)
- SSBP2 (single stranded DNA binding protein 2)
- TCF20 (transcription factor 20)
- TMEM39B (transmembrane protein 39B)
- TPM1 (tropomyosin 1)
- TRIM13 (tripartite motif containing 13)
- UBQLN2 (ubiquilin 2)
- VWA7 (von Willebrand factor A domain containing 7)
- ZNF132 (zinc finger protein 132)

Down-regulated or lower (62):
- ABCF1 (ATP binding cassette subfamily F member 1)
- ABHD2 (abhydrolase domain containing 2, acylglycerol lipase)
- ACAA2 (acetyl-CoA acyltransferase 2)
- ACSBG1 (acyl-CoA synthetase bubblegum family member 1)
- AGFG2 (ArfGAP with FG repeats 2)
- AIP (AHR interacting HSP90 co-chaperone)
- ALX3 (ALX homeobox 3)
- AMDHD2 (amidohydrolase domain containing 2)
- ANKRA2 (ankyrin repeat family A member 2)
- ASGR1 (asialoglycoprotein receptor 1)
- ATP5F1D (ATP synthase F1 subunit delta)
- AURKA (aurora kinase A)
- BBIP1 (BBSome interacting protein 1)
- BCL2L10 (BCL2 like 10)
- BCLAF1 (BCL2 associated transcription factor 1)
- BHLHE41 (basic helix-loop-helix family member e41)
- CACNA1I (calcium voltage-gated channel subunit alpha1 I)
- CARMIL1 (capping protein regulator and myosin 1 linker 1)
- CCDC33 (coiled-coil domain containing 33)
- CENPC (centromere protein C)
- COPZ1 (coat protein complex I subunit zeta 1)
- CPD (carboxypeptidase D)
- DCAF8 (DDB1 and CUL4 associated factor 8)
- DHRS9 (dehydrogenase/reductase 9)
- DNASE1L1 (deoxyribonuclease 1 like 1)
- DOC2B (double C2 domain beta)
- DPP6 (dipeptidyl peptidase like 6)
- DRAM1 (DNA damage regulated autophagy modulator 1)
- EFHC1 (EF-hand domain containing 1)
- EGFR (epidermal growth factor receptor)
- EIF4E2 (eukaryotic translation initiation factor 4E family member 2)
- EML3 (EMAP like 3)
- FAM13A (family with sequence similarity 13 member A)
- FKBP1A (FKBP prolyl isomerase 1A)
- FKBP4 (FKBP prolyl isomerase 4)
- FOXG1 (forkhead box G1)
- FXYD7 (FXYD domain containing ion transport regulator 7)
- G3BP1 (G3BP stress granule assembly factor 1)
- HADHA (hydroxyacyl-CoA dehydrogenase trifunctional multienzyme complex subunit alpha)
- HFE (homeostatic iron regulator)
- HLA-DRA (major histocompatibility complex, class II, DR alpha)
- KCNJ12 (potassium inwardly rectifying channel subfamily J member 12)
- LAX1 (lymphocyte transmembrane adaptor 1)
- LINC01565 (long independently transcribed non-coding RNA 1565)
- LPGAT1 (lysophosphatidylglycerol acyltransferase 1)
- LRRC15 (leucine rich repeat containing 15)
- MAP3K12 (mitogen-activated protein kinase kinase kinase 12)
- MTCL1 (microtubule crosslinking factor 1)
- NCK2 (NCK adaptor protein 2)
- NOS3 (nitric oxide synthase 3)
- NPRL2 (NPR2 like, GATOR1 complex subunit)
- OR2W1 (olfactory receptor family 2 subfamily W member 1)
- PCM1 (pericentriolar material 1)
- PSMD10 (proteasome 26S subunit, non-ATPase 10)
- RXYLT1 (ribitol xylosyltransferase 1)
- SEC22B (SEC22 homolog B, vesicle trafficking protein)
- SESN1 (sestrin 1)
- SH3BP5 (SH3 domain binding protein 5)
- SMNDC1 (survival motor neuron domain containing 1)
- TNIP1 (TNFAIP3 interacting protein 1)
- TSKU (tsukushi, small leucine rich proteoglycan)
- TUBB6 (tubulin beta 6 class V)

Gene list: CPC006 HT29 6H-tyrphostin ag 1478-56.78
